# 3d AMT

Organism: Rattus norvegicus
Source: Enrichr library TG GATES 2020
Set type: genes differentially expressed in rat or human cells and tissues after a compound
Resource: https://toxico.nibiohn.go.jp/english/

Genes (289):
Tk1, Rbm5, Klhl25, Nuf2, Rnf152, Melk, Jam2, Espl1, Inmt, Ect2, Ccdc137, Sack1d, GM4961, Ube2t, Sgo1, Ca1, Tp53bp2, Haus4, Dcun1d5, Acyp2, App, Cdca3, Eif1a, Rhd, Yars2,
Edem1, Cdca5l1, C2h4orf46, Idi1, Lsg1, Cks2, Fmo1, Thoc5, Mex3c, Dimt1, Wdfy1, Abhd5, Slc16a10, Slc25a51l1, Tslig2, Proser2, Dcaf10, Slc30a7, Nr5a2, Top2a, Dlgap1, Pex5l, Tmem33, Pclaf, Cdkn2c,
Bub1b, Epg5, Traf6, Dsc2, Foxm1, Dnajb9, Cdk1, Rbms1, Acat2, Nusap1, Cenpk, Aurka, Sc5d, Ncaph, C1galt1, Kif23, GM44505, Fbxo33, Kif22, Cers6, Cyp51, Stbd1, Socs5, Tent5b, Mettl13,
Zfp518a, Ppp4r2, Tgoln2, Asph, Tbl1xr1, Cdca8, Nsmce3, Rapgef4, Cyp3a23-3a1, Manba, Igll2, Gja5, Pprc1, Pnpla3, Greb1l, Hemgn, Utp6, Cyp26b1, Rcan2, Col26a1, Depdc1b, Arhgef19, Dph5, Eif2a, Lgalsl,
Itga6, Cnksr3, Hsd17b7, Dnajb1, Itprid2, Fam32a, Cenpt, Cacybp, Ccnb2, Snapc5, Birc5, Msmo1, Ttk, Utp18, Heatr3, Cib2, Ncbp1, Sv2b, Ackr4, Ddx21, Dst, Ube2d3, Parpbp, Golga5, Vav2,
Gck, Racgap1, Vps13b, Cdc20, Pdcd4, Mrps18c, Tspyl1, Spc25, Lpgat1, Abcc3, Hmmr, Hmgcr, Kifc1, Sdhaf3, Hbb-b1, Chic1, Mphosph10, Iars1, Pbk, Ccnf, Arl8b, Cenpw, Iqgap3, Pcsk9, Tsku,
Nr1d2, Zbtb6, Lysmd2, Vldlr, Arhgap6, Slc25a44, Abcb1a, Ahsp, Mtmr6, Aurkb, Fndc3a, Nolc1, Snrnp25, Ube2q2, Antxr2, Ccdc34, Stil, Tmem86a, Kif18b, Thrsp, Hsph1, Cyp1a1, Ccna2, Rint1, Aldh1a7,
Mvd, Nudcd1, Bdh2, Fam149a, Lox, Klhl2, Tnfrsf9, Plk1, Arhgap11a, Csnk1g3, Cemip2, Pfkfb2, Clec14a, Phf14, Tubb5, Pou6f1, ZNF638, Alas1, Pkp1, Usp2, H2ax, Acly, Nupr1, Ndufaf4, Sarnp,
Cyb5b, Dcn, Man1a2, Tef, Knstrn, Chordc1, Kif20b, Commd6, Cobll1, Tubb6, Stard4, Pttg1, Cenpf, Ano7, Dlgap5, Pggt1b, Ceacam1, Ccnb1, Id4, Tex264, Ipp, Ube2c, Ppp2ca, Dyrk2, Kif20a,
Plxna2, Med21, Wapl, Kif11, Dab1, Mthfr, Hars1, Enpp5, Fam184a, Wwp1, Foxp1, Ube2h, Klf13, Coq10b, Tcf19, Acadsb, Adss1, Rpe, Zbtb18, Glyatl2, Alox15, Cimap1b, Il9r, Aspm, Spc24,
Usp24, Slc13a4, Fbxo30, Arhgap19, Saxo6, Nip7, Ptprj, Crebzf, Rimoc1, Ugt2b34l1, Mtmr7, Rab21, Akap8l, Etfrf1, Mki67, Esm1, Cdkn3, Mmgt1, Mgat2, Timm29, Sapcd2, Rdx, AMD2, Mad2l1, Slco1a4,
Mphosph6, Pkp4, Me1, Rnf113a2, Ugt2b1, LOC102551251, Por, Gpt, Mbnl1, Slc27a5, Tacc3, Prc1, Lgsn, Smoc1
